Set: Neisseria gonorrhoeae_human_peripheral blood mononuclear cells (PBMC)_GDS1646_microbe:172
Species: Homo sapiens
Database: Enrichr library Microbe Perturbations from GEO
Study: GDS1646
Set type: genes differentially expressed after infection
Resource: http://www.ncbi.nlm.nih.gov/geo/

Up-regulated or higher (352):
EEF1D, HMGB1, PRR14, GBP2, COX7B, NDUFAB1, RPLP0, BANF1, RPL13, RPS26, SPNS1, PSMC5, RPS17, DYNC1H1, FKBP11, GSTK1, RPL19, NDUFS6, NOP10, SEPHS2, CRIP1, COX5A, TNIP1, RBM4, ARHGAP45,
RPL22, SNX6, TNF, VOPP1, NDUFV1, BOLA2, VPS51, MANF, EIF3G, RPL37, UQCRFS1, CCL3, TMEM258, SRM, TNFRSF9, RPL18AP3, UCP2, CCL5, SH2D2A, METTL17, COX8A, TIMM8B, SRPRB, FAU, NDUFS5,
LTB, RPL4, ARF5, IMPDH2, EEF2, ACTR10, RPL18, CMC2, EIF4A1, LRRFIP1, CHMP4A, TXNL4A, ARPC1B, GZMH, CCL4, RPL32, ANP32B, CORO1A, FEN1, XCL1, S100A4, MYD88, PSME1, LAMP1, DUS1L,
RPN1, TMA7, RAB5IF, GUSB, BTN3A2, DENR, MSN, ARMCX6, PSME2, RBPJ, PFKFB3, TRMT112, CANT1, TOMM6, COASY, NFKBIA, IL10RA, IER2, GARS1, SLC7A5, FBL, AKR1A1, CIRBP, NUCLEOLIN, JTB,
TAPBP, GOT2, ATP5MF, SEC61B, UQCRC1, PPIA, RPS9, HSPA1A, NOP53, EEF1G, PSMB1, NDUFB1, SNRPG, SLIRP, HLA-C, TUBA1B, CUTA, HMGA1, RPS14P3, NAP1L4, CHCHD2, EEF1B2, RAC1, CD8B, CS,
MT2A, APEX1, EDF1, NOSIP, ZBED2, CCT7, YY1AP1, U2AF1, SOD1, BATF, CRTAM, ITGAE, MCL1, ACTG1, CYBC1, PTBP1, SERPINB9, GNLY, PSMD2, CCT4, EIF3CL, EIF3F, TYMS, SRRT, BST2,
CD81, DUT, PSMB3, ARHGEF18, HCLS1, H1-10, ANAPC5, TNFRSF1B, LBR, PGAM1, MIR1244-3, ACADVL, DUSP4, RPS18, HLA-B, PSMC1, MCM5, TOMM7, RPS5, PRR13, SNRPD2, ID2B, CSK, CD74, EIF3K,
TRBC1, GAK, HLA-E, PHB2, PIM1, ICAM2, ICAM3, SNRPD3, EIF3D, SEC16A, EGR2, PTTG1, RPS16, ATP6V1E1, DENND10, FTH1, NELFE, ABCF1, ATF4, CDIPT, RPS25, ATIC, MIF, DDX39A, NDUFB8,
TFRC, LSM7, MTCH1, CHMP2A, ICOS, ALDOA, IL2RG, GLRX5, TACC3, NAP1L1, MORF4L2, LDHA, PIK3CD, EIF3H, OAZ1, TUBA4A, NDUFA1, CRELD2, POLR2L, CXCL8, UBB, SNRPB2, RPS28, NISCH, CD3D,
STARD7, SATB1, NOMO2, MTX1, RPL15, CD83, CDC42SE1, ATP5ME, CCT3, GATAD2A, RAC2, RPS21, GABARAPL3, TAP1, RNF187, ARPC3, DUSP5, FOXO3, LINC00623, UQCRQ, JUNB, HMGN1, ATP6V0B, ATP5MG, EIF3B,
H3P6, PSAP, RPL38, CD8A, SPCS3, NKG7, RPL27A, GZMB, POLR2H, WARS1, CCL22, TMED9, TBCB, RFTN1, HMGN2, METTL9, AP2S1, CARS1, PRF1, RPL3, HNRNPUL1, RBM22, RNH1, HNRNPM, NUP62,
CMTM6, GZMA, RPS15, COX6B1, IRAK1, ENTREP3, RRM1, TUFM, UXT, RPS4Y1, IER3, PTDSS1, RPL13A, ATP5PO, ADAR, TPI1, UBA52, HLA-A, TNIP2, DDX17, PRMT1, KCMF1, FTH1P5, HIGD2A, MAL,
TBCA, NGRN, XCL2, GTF3A, SF1, RPL12, SPSB3, RPS4X, GCH1, SDC4, MDH2, JUND, SUPT16H, JPT1, MKNK2, TALDO1, RABAC1, PEBP1, SF3B5, COX7C, NUP43, RPL21, RWDD1, AURKAIP1, YARS1,
RPL17, CEBPB, CD63, COTL1, HSD17B10, GABARAP, UBA1, COXFA4, NDUFA3, COX4I1, CAMLG, NDUFB2, CD2, VAPA, RPS29, NDUFB11, NOTCH2NLA, RPL36, BZW2, NDUFS3, RUNX3, CTDNEP1, PGGHG, GPR171, FTL,
RBM15, RPL34

Down-regulated or lower (248):
ABHD3, ACTR2, ACTR3, ADD3, ADNP, ALOX5AP, ANXA1, ANXA7, ARHGDIB, ARL6IP5, ARMC1, ARPC5, ATP5F1E, ATP5PD, ATP5PF, B2M, BTF3, C11orf58, C19orf53, C1QBP, CACYBP, CALM2, CANX, CAPRIN1, CAPZA1,
CCNC, CCR5, CD164, CD69, CD99, CDK1, CFL1, CIAO2B, CLDND1, CNBP, COMMD8, COPB1, COPS5, CRLF3, CTSC, CYAT1, CYCS, CYP1B1, CYTIP, DDX5, DEK, DNAJA1, DYNLL1, EEF1A1, EIF3E,
EIF3I, EIF4A2, EIF4H, ENOPH1, ERH, EVI2B, FXYD5, GAPDH, GHITM, GIMAP6, GNAS, GOLPH3, GPR183, GSTP1, GTF2A2, GYG1, H2AZ1, H2AZ2, H3-3B, HIGD1A, HLA-DQA1, HLA-DRA, HLA-DRB5, HLA-G, HMGN4,
HNRNPA2B1, HNRNPA3, HNRNPF, HNRNPH1, HNRNPR, HOPX, HPRT1, HSP90AA1, HSPA5, HSPA8, HSPE1, HUWE1, IARS1, ID2, IGHG2, ITM2B, KLRB1, KRCC1, LCP1, LCP2, LDHB, LGALS3, LOC728825, MAD2L1, MAT2B,
MATR3, MBNL1, MMADHC, MORF4, MRFAP1L1, MRPL13, MRPL3, MTHFD1, MTMR6, MYL12A, MYL12B, NACA, NBPF14, NCOA4, NDUFB3, NDUFB4, NEK7, NME1-NME2, NMRK1, PABPC1, PABPC3, PCBP1, PCNA, PCNP, PDCD10,
PFN1, PGK1, PIP4K2A, PKM, PLAAT4, PNRC2, POMP, POP5, PPA1, PRKAR1A, PRKCH, PSMA3, PSMA4, PSMA6, PSMB8, PSMD6, PTPRC, PTPRCAP, RAB6C, RACK1, RAN, RAP1A, RASGRP1, RBBP7, RBL2,
RHOA, RLIM, RNASEH2A, RNF138, ROCK1, RPF1, RPL10A, RPL11, RPL13AP6, RPL14, RPL23A, RPL24, RPL26, RPL36A, RPL36AL, RPL39, RPL41, RPL5, RPL6, RPL7, RPL9, RPLP0P6, RPLP1, RPS12, RPS13,
RPS15A, RPS19, RPS20, RPS23, RPS24, RPS27, RPS27A, RPS27L, RPS3, RPS3A, RPS6, RPSA, RSL24D1, RTRAF, S100A6, S1PR1, SACM1L, SASH3, SCP2, SEC61G, SELENOF, SELENOT, SKP1, SLBP, SLC25A24,
SLC25A5, SLC38A2, SMNDC1, SPCS1, SRGN, SRP14, SRP9, SRSF2, SRSF3, SUB1, SUMO2, TARP, TCERG1, TDP2, TIPARP, TM9SF2, TMEM123, TMEM126B, TMEM14B, TMEM59, TMSB10, TMSB4X, TMX1, TOMM20, TPT1,
TRDV3, TRIM22, TRMT5, TSPYL1, TUBA1C, UBA2, UBA3, UBC, UBE2D3, UGP2, UQCR10, VBP1, VIM, WIPF1, XPO1, XPOT, XRCC5, YBX1, YWHAH, YWHAQ, YWHAZ, ZAP70, ZWINT
